# BRD-A41451487_PK-11195_HT29_6.0_h_160.0_um

Organism: Homo sapiens
Source: Harmonizome dataset LINCS L1000 CMAP Signatures of Differentially Expressed Genes for Small Molecules
Set type: small molecule perturbation
Association: gene-small molecule associations by differential expression of gene following small molecule perturbation
Measurement: gene expression by L1000 assay

Increased expression (11):
HERPUD1 RHOBTB3 ASNS ADAM28 XBP1 DUSP2 INPP5F DDX3Y DDIT4 LY75 TSPYL5

Decreased expression (4):
ID4, S100A9, TNFSF10, ZNF586
